Costunolide
Homo sapiens, Enrichr library LINCS L1000 Chem Pert Consensus Sigs

Set type: genes differentially expressed after treatment with a drug or compound
Resource: https://maayanlab.cloud/sigcom-lincs/#/Download

Up-regulated or higher (249):
NQO2 EMC3 EFNA1 AQP3 PLSCR3 CDCP1 TRAK2 TGFBI TFAP2C CALML5 GLA TGFB1 MAPK9 FUT8 REEP5 MCUR1 IGF1 SOCS3 ANGPT2 FTH1 ATP9B TSPAN13 CBR3 SERPINB5 NRCAM
RHOC ATP13A3 MPZL1 EGR2 DDAH1 ITGB5 RTN2 CDKN1A ISG20 AK1 LAMB3 AKR1C1 BAG2 FAM50A WNT5A GZMA TMEM14A TENM1 CAVIN1 POLE2 NDRG4 HMOX1 TAX1BP3 GLIPR1 ADAM19
ELP1 ADM CTSL GNG10 SERPINB3 MALL PLIN2 ZEB1 S100A7 MT1M ESYT1 DDAH2 CDC25B CHAC1 TXN AMDHD2 LGALS3 PAPSS2 NID2 GATA6 DRAP1 LXN KEAP1 DSP ALDH1A2
MDK RAB8A UGDH IGFBP6 ETFB ALDOC ABHD6 GEM PUF60 KRT15 CLIC1 BNIP3 ORMDL2 MET TWF1 RHOA SIGMAR1 SQSTM1 PPIC PXN EIF5A ARPC1B EDNRA SDC1 ANXA7
NECTIN3 CYP4F11 AKR1C2 ZFP36 HPGD MELK ATP1B3 CLU IL2RB ACP2 DPAGT1 SFN RIT1 DEGS1 SERPINB4 SLC7A11 ADGRF5 ISLR IRS1 LIMS1 GULP1 CX3CR1 FHL2 GCLM LBH
CPT1A DNASE1L3 CXCL6 PRDX2 NQO1 PLXDC1 LAMA3 ABCF1 SERPINB6 G6PD STK17A ABCC2 TXNRD1 RIN2 TYMP PLS3 VCP GSTA4 ABCB6 SMCO4 WWTR1 TPST2 ZNF91 ABCG2 DPP4
ZNF544 RRAS2 EDEM1 GSR SH3BGRL3 PGD AOPEP TNFRSF12A TBX3 LRP10 CH25H MLLT11 TRIM16 COL5A2 MGAT4B PELO KYNU PI3 CALML3 LAMA4 METRN AKR1B10 TFPI2 COLEC12 IL13RA2
ZBTB20 S100A10 APLP2 PSMD2 CD55 PERP PRSS3 NR0B1 CBR1 TRIM36 SLC1A1 MSX1 GZMB CEMIP2 PLPP2 UCHL1 SPHK1 TNFRSF1A MAPK6 PRF1 ASPH TMEM158 ABCC3 ALDH1A1 ALDH3A1
GAS2L1 TM4SF1 BCAP29 SFTPB CD44 WSB1 MFAP2 GALC CHI3L1 GNLY TNC REEP1 EPHA2 UBE2M ECM1 BEX3 HTATIP2 ANXA5 ME1 GZMH ADAM9 AKR1C3 ASXL2 PPL IMPA2
GCLC BCAP31 CXCL5 PDLIM4 ACAA2 NETO2 RAI14 SLC16A6 MYO1B NID1 SNX7 ICAM3 ALAS1 P4HA2 RND3 P2RY14 PTHLH ANXA1 ATP6V0E1 SOWAHC RAPGEF2 MYOF MVP TDO2

Down-regulated or lower (243):
LRIG1, RSRP1, FAM171A1, SOD2, IGFBP5, MAT2A, STK26, IFITM1, DPYSL2, AXIN1, SPINK4, LYZ, RHOB, CDH6, PLAAT4, EIF1AY, LRRC17, COLEC11, PSME1, RPS4Y1, TUBA1A, DCXR, MGP, TOMM20, FOXC1,
COX4I1, MARCKS, PSAT1, PLN, ADD3, QKI, CDC42EP3, SCEL, PSCA, L1TD1, TMEM131L, GLUL, TNFAIP2, ATP5MC2, SORL1, LEFTY1, PPM1H, HSPD1, CYCS, SLC25A6, MDH1, TSPYL4, PADI3, IFITM3, GALNT12,
MATR3, NUSAP1, COASY, HLA-F, ZMAT3, FUBP1, SH3BGRL, FN1, PHC1, MEIS1, DEPTOR, BST2, MMP9, TSC22D3, PSMB8, C2CD2, DES, MN1, MSMO1, COQ8A, RPL14, MAGEA3, PTGIS, EYA1, RSL24D1,
G3BP1, ENC1, HMGB2, HSPA8, PAK4, CHGB, HMGCS2, EIF3L, RASSF2, BEX4, UBE2L6, BAMBI, WWOX, FBXO11, NNT, PLPBP, LYRM2, TMEM231, KAZN, KCTD12, LTF, STAR, TOX3, IGFBP2, ARGLU1,
TMT1A, SPARC, SSBP2, IRS2, DAPK1, CRYM, EREG, VAV3, CST3, HTRA1, ATP5F1A, NPDC1, ITGB3BP, REPIN1, FOS, TRIM22, SERPINA1, EHF, ASCL1, ITM2C, EIF4A2, KIF5C, ZBTB18, STC2, CIRBP,
IGBP1, HLA-DRA, GPNMB, MYH11, CCDC69, MMP8, BDH2, SOX4, PAN2, DACH1, KHDC4, CSTA, SCNN1A, RAB38, PRUNE2, FUCA1, PMEL, FBLN1, PABPC3, SCUBE2, HADH, TNNT1, SOCS2, CCNG1, GCA,
AHCY, MUC5AC, LZTFL1, AUTS2, XBP1, TXNIP, UGT2B28, PCK1, EIF3H, MYB, RGS13, IFITM2, TOX, CD74, MUC5B, SLC44A4, CLDN10, THBS1, ACSL1, CCNB1IP1, CA9, ERAP2, SLC19A2, FHL1, ENGASE,
NUDT4, SCD, TCF21, EIF2S3, OLFM4, TCTN1, AGR2, C7, SPINK1, EIF4B, INSIG1, SLC4A4, MAL, PRKAR2B, TTC3, ARMCX1, PTPN1, AACS, NDRG2, MYCN, DLK1, ANK2, PSMB9, SH3YL1, PILRB,
MS4A3, PPP3CA, TBCD, CCL20, KLF9, LTA4H, PEBP1, EIF3E, PER2, GSTM3, CAPN3, IFT52, ESRP1, MUC4, ALDH6A1, NEDD9, PHGDH, MPC1, PDCD4, ZNF423, CCNI, KRT23, ZBTB16, NDUFA10, FGFR3,
TRAF5, WDR45B, ARHGDIB, BUB3, SERP1, TCEAL2, AOC1, COG2, NOP53, CPE, KRT20, LCN2, RPS5, HNRNPA3, NPIPA1, SAT1, SQLE, HSD11B2
